Organism: Homo sapiens
Source: Enrichr library LINCS L1000 Chem Pert
Set type: genes differentially expressed after treatment with a drug or compound
Resource: https://clue.io/

Up-regulated or higher (97):
ADCYAP1, ADH5, AK2, AKR1B1, AMDHD2, AP1S1, AP2S1, APOE, ARHGEF3, ASRGL1, ATP2B1, BCR, C11orf71, C2CD5, C5, CALU, CCL25, CCND2, CCR9, CDH3, CDHR1, CFH, CLIP1, CNTN1, CORO1A,
CPD, CYP2W1, DCAF11, DPM2, DTL, ERC2, ERLIN1, FOXC2, GPR107, GRK6, HOMER2, HSD17B11, IGF2BP2, IGHA1, JPT2, JUN, KAT8, KCNJ5, KDM4A, L1CAM, LAP3, LIMCH1, LMO4, MAB21L1, MAIP1,
MARS1, MNAT1, MVB12B, NASP, NEU2, NOS3, NSG2, NSUN5, PAX4, PHKB, PLCE1, PLSCR2, PLXDC1, PLXNA1, PLXNB1, PODXL, POLR3F, PPARG, PRX, RFX1, RNASEH2A, RRAGA, SLC22A1, SLC29A1, SLC30A10,
SLC38A6, SMC1A, SNCA, SNX11, SOD2, SPPL2B, SQLE, SRC, SRGN, SRPK3, SSTR3, SUB1, TANC2, TCF20, TJAP1, TRAPPC3, TRIM13, UBE2C, UBQLN2, VWA7, ZNF839, ZP2

Down-regulated or lower (46):
FLAD1 GFI1B GRN STAT5B CDK5RAP3 KNOP1 ATXN7L1 CUL1 HLA-DMA EED MEF2C RETREG2 AMH PIN1 FGFR3 CLUL1 FERMT2 GPRC5B OXCT1 LINC01565 ACADL DNPH1 CDK19 ATP6V1D DEPDC5
DPY19L2P2 ARMH3 ADGRB3 ADAM3A EPS8L2 LBR CCDC92 ADRB2 HADHB CAPN3 CHL1 CRB1 CAPRIN2 MAPKAPK2 COG7 SATB1 BABAM2 FKBP1A RMC1 ADAM17 HMGCS1

Gene set: CPC014 PC3 24H-BRD-A26199074-10.0
